TRPM2 knockdown 96h PC3
Homo sapiens, Enrichr library L1000 Kinase and GPCR Perturbations

Set type: genes differentially expressed after knockdown, knockout, mutation or overexpression of the named gene
Resource: https://clue.io/

Up-regulated or higher (300):
AAK1, ACKR5, ACTG1, ADAM11, ADAM29, AIPL1, AIRE, AIRIM, ALX4, ANGEL1, ANKLE2, ARAP3, ARFGEF1, ARFGEF2, ARHGEF10, ARHGEF15, ARHGEF38, ARID5B, ARNT, ASB4, B3GALT1, BAZ2A, BFSP1, BMP3, BMPR2,
BRAF, BRSK2, CADM3, CASP10, CASP2, CBX2, CCDC40, CCKAR, CD40, CDON, CEACAM1, CELA2A, CEP131, CEP295, CEP97, CFLAR, CHD4, CHRM4, CHRND, CLEC16A, CMTR1, CNGA1, CNOT6, COL4A3, COQ8B,
CPA4, CSAD, CTAGE11P, CTRL, CXCL6, CYB5B, CYBC1, CYSLTR1, CYSLTR2, DAB2, DDIT4, DDR1, DENND2A, DLG2, DOCK6, DOP1A, EAPP, EDIL3, EIF3L, ELAC2, ELSPBP1, EML3, EP400, EPB41L4A-DT, EPX,
EYA3, FAF2, FBXW11, FETUB, FOXD3, FOXJ2, FUBP1, GABRB2, GLOD4, GNAI3, GNL2, GNMT, GPNMB, GPR135, GPRC5D, GRAMD4, GRIK3, H2BC7, H4C7, HELLS, HMGN1, HMOX1, HOXA2, HOXC11, HSBP1,
HSPB3, HTR4, HYAL1, IL25, INTS1, IP6K2, IQCB1, JPH2, JRKL, KCNA1, KCNA2, KCNA6, KCNB2, KCNH1, KCNK12, KCNMB3, KDM5A, KIF1A, KIF5B, KLHL9, KPNA2, KRTAP4-7, L3MBTL1, LAMA4, LHX3,
LILRA5, LINC00115, LIPE, LOC390940, LOC729164, LONRF3, LPCAT1, LRIT1, LUZP4, MAMLD1, MAPK9, MC3R, MC5R, MCF2L, MED12, MFSD6, MGRN1, MINDY1, MIP, MLF1, MORF4L1, MRPL41, MSRB1, MTF2, MTMR10,
MTREX, MVP, MYO7A, MYT1, NAP1L1, NCOA3, NDST1, NDST2, NDUFA10, NOCT, NOS1AP, NOX5, NPAS2, NPHS1, NPIPB3, NSD1, NTN1, NTRK2, OR10C1, OR10H3, OR7C1, OR7C2, OTUD4, PACC1, PARP3,
PCDHA10, PCDHGA10, PCDHGA3, PCDHGA8, PCK2, PDCD6, PDE4C, PDGFA, PGS1, PLA2R1, PLEKHB1, POLR3B, POU2F1, PPCDC, PPP1R12A, PPP2R2B, PRKAG2, PRO2964, PSMA6, PSMD2, PTPRA, PTPRR, PURG, RAB40A, RAB40AL,
RAD21L1, RAD52, RALGAPA1, RBM26, RFX1, RIPOR1, RPL13, RPL17, RPL18, RPL27A, RPL3, RPLP2, RPS13, RPS27A, RRN3, RUBCNL, RXFP3, SACM1L, SBNO1, SCAND2P, SFRP5, SFSWAP, SLC2A4, SLC4A1AP, SLC6A7,
SLC7A4, SMC3, SMO, SNX13, SOX13, SP110, SPINT1, SRGAP2, SRPK2, STAM2, SYNRG, SYT12, TACR1, TARS1, TAS2R3, TAS2R7, TBC1D2B, TBP, TBX2, TCF20, TCF25, TECTA, TGM2, THRB, TLE3,
TLK2, TMEM80, TMEM8B, TNFRSF10B, TNKS2, TNNI2, TNNI3K, TP53I11, TPSG1, TRAPPC2L, TRIM27, TRIM52, TRO, UBC, UBE2D2, ULBP1, URB2, USP27X, UTY, VPS53, WAPL, WDR48, WNT1, WNT4, YLPM1,
YY2, ZBED4, ZC2HC1A, ZC3H15, ZFP64, ZIC4, ZKSCAN5, ZNF155, ZNF223, ZNF235, ZNF280B, ZNF334, ZNF446, ZNF471, ZNF480, ZNF549, ZNF550, ZNF665, ZNF749, ZNF778, ZNF84, ZSCAN18, ZSCAN5A, ZXDC, ZZEF1

Down-regulated or lower (300):
ABCG4, ABHD10, ABT1, ACAT2, ADAM22, ADAMTSL2, ADGRD2, ADH5, ADK, ADORA1, ALKBH4, AMDHD2, ANGEL2, ANKRD13C-DT, ANXA2P1, APBB1IP, AREG, ARFGAP2, ARHGAP1, ARL5A, ARMC8, ARPP19, ARSD, ATAD2B, ATOSB,
ATP6V0A2, ATP6V1D, AVPR1B, BAD, BMP1, BPESC1, BTBD1, BTBD8, BTC, BTF3P11, BTK, C13ORF41, C5AR2, CA6, CAPZA2, CC2D1A, CCHCR1, CCL11, CCL8, CCNB2, CD8B, CDC6, CDH17, CDK16, CDK7,
CDKL5, CENPM, CEP57, CIITA, CLK2, COMMD4, COQ8A, COX10, CPN2, CRADD, CT55, CT62, CYB561D2, CYFIP1, CYP2E1, CYP3A4, CYP3A43, DAD1, DAG1, DAGLA, DBR1, DDOST, DEDD, DLG4, DLX4,
DNAJC24, DNASE2, DNM2, DNMT1, DONSON, DVL3, ECD, ELAVL2, EMC6, ENOPH1, EPB41L4B, ERAL1, ERCC1, ETNK1, ETV3, EXOSC1, EXTL3, EZH2, FAAH, FAM110D, FAM174C, FAM224A, FAM66D, FASTK, FDPS,
FHL2, FRK, FSHR, FST, FUZ, FYCO1, FZR1, GADD45GIP1, GALNT8, GARNL3, GLB1, GMDS, GNGT1, GPATCH4, GSG1, H3C12, H4C1, H4C6, HAUS5, HECW1, HOXD9, HPF1, HPRT1, HPS1, HRH4,
ICAM1, IFNA10, IFNA5, IGFBP4, IHH, INSRR, INTS11, INTS14, ITGAE, JMJD6, JMJD7, KCNH6, KDELR2, KIF2C, KLHL22, KRIT1, KRT84, LDAH, LDHB, LGALS3BP, LHX5, LMTK1, LOC100127886, LRP10, LRRC2,
MAGEB3, MAPK13, MCM9, MDFI, MECR, MED14, MGC2889, MIIP, MIR622, MLH1, MLST8, MLX, MMP14, MPIG6B, MRPL46, MRPS14, MRPS16, MRPS2, MSC, MSH6, MTPAP, MYBBP1A, NCR1, NDUFAF5, NECAP1,
NFKBIA, NKX6-1, NME3, NOL6, NOP56, NPEPL1, NR2E3, NR2F6, NT5DC2, NUP85, OPA3, OR12D2, OR1A1, OR1G1, OR2J2, ORMDL2, P3H1, PARD6A, PARP1, PBOV1, PCDH11X, PCDH11Y, PCSK6, PDE6C, PEX10,
PFDN1, PGAP6, PHKA1, PIN1, PKP1, POF1B, PPBPP2, PPIP5K2, PPP3CB, PRDM5, PRR16, PRR3, PVT1, PYHIN1, QTGAL, R3HDM4, RAD51B, RASA3, RBM17, RECQL, RER1, RFC1, RFC2, RHEB, RIN1,
RNASEH2B, RND1, RNFT1, ROBO4, RPL21, RPLP0, RPS27, RPSA, RPUSD2, RREB1, RRP9, RUFY3, SARDH, SDHB, SEC31B, SEM1, SEPHS1, SERPINI2, SHQ1, SKIC3, SLC18A1, SLC26A1, SLC35B1, SLC39A1, SLC5A6,
SLC75A1, SMC4, SMYD2, SNAPC2, SOX30, SPAG5, SPATA31C2, SPOUT1, SPRYD7, SPTBN4, SREK1IP1, ST6GALNAC4, STEAP1B, SULT1C2, SYNGR1, TAF6L, TAF9, TAS2R13, TBXA2R, TEDC2, TG, THOP1, TIMELESS, TIMM10, TIMM17A,
TIMP1, TMEM156, TMEM183A, TMEM50A, TMEM50B, TMEM70, TRAM2, TSBP1, TTTY2, UBE3A, UBE3B, UBE3C, UBTD1, USP8, VPS33A, VPS45, WAC, WNT8B, XPO4, YJU2, ZFTRAF1, ZNF282, ZNF507, ZNF688, ZSCAN32
